Influenza A_mouse_blood, 0 days post-infection_GSE57384_microbe:298
Mus musculus, Enrichr library Microbe Perturbations from GEO

Study: GSE57384
Set type: genes differentially expressed after infection
Resource: http://www.ncbi.nlm.nih.gov/geo/

Up-regulated or higher (314):
Zfas1, 1810009A15Rik, Atp5mj, Iglc3, Micos13, 2610524H06Rik, 5031425E22Rik, A530040E14Rik, Abhd17b, Adipor1, Adm, Ahnak, Ahsp, Alas2, Aldh1a1, Alg10, Alox15, Anxa2, Aqp11, Arrdc3, Atf3, Atf4, Atp5f1e, Atp5mc2, Atp5me,
Atp6v1f, Atp6v1g1, Babam2, Bank1, BC005685, Bcl2l1, Bhlhe41, Birc3, Bnip3l, Bod1, Bpgm, Bsdc1, Sp140l2, C5ar1, Camp, Capg, Capzb, Cat, Ccdc28b, Ccdc38, Ccndbp1, Ccr7, Cd180, Cd19, Cd24a,
Cd37, Cd38, Cd74, Cd79a, Cd79b, Cdr2, Cirbp, Clec4d, Cmc1, Cnih4, Coro1b, Cr1l, Crip1, Ctdsp1, Ctla4, Ctse, Ctss, Cxcl2, Cyb561a3, Cyba, Cytip, Dazap2, Dcaf12, Dnase1l3, Dusp1,
Dusp10, Dynlt1a, Egr1, Emp3, Endou, Epb41, Ero1b, Fam107b, Fam177a, Fam220a, Fcmr, Fcrla, Fech, Firre, Fis1, Fos, Fosb, Ftl1, Gabarap, Gadd45a, Gbp7, Gda, Ghitm, Gm10684, Gm13363,
Ubb-ps, Hnrnpa1l2-ps2, Gnai2, Lilrb4b, Gpcpd1, Gpr65, Gpx1, Grina, Grn, Gypa, H2-Aa, H2-Ab1, H2-DMa, H2-DMb2, H2-Eb1, H2-Oa, H2-Q6, H2ac25, H3f3b, Hcls1, Herpud1, Idh2, Idh3g, Ier2, Ier3,
Ifi27l2a, Ifi30, Ifit3, Igbp1, Igk-V1, Igkv1-117, Il1b, Il1r2, Ilkap, Ip6k2, Isca1, Iscu, Isg20, Itgam, Itpr1, Jun, Junb, Kdm7a, Krtcap2, Lgals1, Lilrb4a, Limd2, LOC433053, Lrg1, Lsp1,
Ltf, Ly6d, Ly6e, Ly6a, Maff, Map1lc3b, Map4k1, Mapkapk3, Mapre2, Mdh2, Mettl6, Mir682, Mir692-1, Mkrn1, Mmp8, Mpo, Mpp1, Mrps33, Ms4a1, Msrb1, Myadm, Myo1e, Nap1l1, Ncoa4, Ndrg3,
Ndufv2, Nfil3, Nfkbia, Ngp, Nhsl1, Nme2, Nmi, Ca2, Nrp, Nt5c3, Nub1, Nudc, Odc1, Or2y11, Ost4, Otub1, Pabpc1, Pcbd2, Pcmtd1, Phb2, Plaat3, Plac8, Plaur, Pld4, Plk2,
Plp2, Pou2af1, Ppp1cb, Ppp1r14b, Ppp1r15a, Pqbp1, Prdx2, Prkag1, Prxl2a, Psmb6, Psmd14, Ptgs2, Pts, Rab7, Rack1, Rassf4, Rela, Retnla, Retnlg, Rgs2, Rhob, Riok3, Rn4.5s, Rn28s1, Rnf144a,
Snord3a, Snord3b4, Rorc, Rpl13, Rpl15, Rpl41, Rplp1, Rps7, Rpsa, Rsad2, S100a11, S100a4, S100a6, S100a8, S100a9, Saa3, Sar1a, Scarna17, Scd1, Scpep1, Sec61g, Selenos, Serinc3, Serp1, Sik1,
Slc25a37, Slc25a51, Slc4a1, Slc6a6, Slc7a11, Smap2, Smim7, Snca, Snhg5, Snord35b, Sppl2a, Sqstm1, Srgn, Srp54c, St3gal5, Stat3, Tagln2, Tap1, Tceal9, Tcf4, Tent5c, Tex30, Tfdp2, Tlr9, Tmbim4,
Tmed7, Tmed9, Tmem243, Tmx2, Tnfaip3, Tox, Trappc1, Trav12-2, Trib1, Trim30d, Tsc22d3, Tubb6, Tube1, Txndc17, Txnip, Tyrobp, Ubc, Ube2h, Ube2j1, Ube2l6, Ubl3, Ubl7, Ucp2, Unc93b1, Use1,
Usp1, Usp3, Vamp2, Vamp8, Vim, Vopp1, Vps25, Vps37b, Wasf2, Ybx3, Yeats4, Zfp36, Zfp36l2, Zfp622

Down-regulated or lower (286):
Stip1, Tgtp1, Mitd1, Lsm12, Ap1g1, Caprin1, Kmt5b, B2m, Dnaja1, Srsf7, RAB1, Rras2, Nkg7, Prkcq, Rc3h1, Rpf1, Sri, Cenpf, Serbp1, Hnrnph3, Thy1, Gbp8, Hnrnpu, Gbp4, Kctd13,
Snx27, Rnf38, Pum2, Echdc1, Tspan5, H2bc7, Srpk1, Erdr1x, Lcp2, Dgka, Stmn1, Slc9a9, Tsc22d1, C3ar1, Ptprc, Tubb1, Snora75, Marchf6, Xlr4c, Lrch3, Wnk1, Gm10644, Prpf4b, Ddx5, Cd8b1,
Eif4g2, Ap1s3, Prrc2c, Clk4, Snrpf, Chmp5, Cflar, Macf1, Rbm5, Thoc7, Mbnl1, Ssb, Nktr, Pcna, Snora30, Snora7a, Sem1, Eeig1, Arl6ip1, Hdac2, Fyb1, Hnrnpa2b1, Rbm12b2, Ppp4r2, Hba-a1,
Iqgap2, Lef1, Kmt2a, Itk, Bclaf1, Cul3, Crot, Arpc5, Ms4a4b, Cert1, Dek, Snord14e, Tm9sf3, Actr3, Ctla2b, Alox12, Fubp1, Stk38, Gm10825, Nabp2, Tbrg3, Themis, Csnk2a1, Clu, G530012D18Rik,
Iws1, Snord53, Tcp1, Ythdc1, D130062J21Rik, Baz1b, Cbl, Nipbl, Bzw1, AI504432, Strbp, Phxr4, Peli1, Chtop, Lck, Osbpl8, Slamf1, Cxcr6, Fbxo5, Chd3, Smad2, Hsph1, Hspa8, St13, Iftap,
Hspd1, Shisa5, Ifi203, Prpf38a, Cd48, Tex261, Vezf1, Creb1, Kpna4, Pf4, Aftph, Ubap1, Rgs18, Cd27, Atp13a3, Slc2a3, Peak1, Tpr, Rapgef6, Cd3g, Hspe1, Sfpq, Nus1, Dusp22, Sinhcaf,
Clk1, Mtap, Rfwd3, Ccdc181, Syncrip, Gtf2a1, BC031181, Tmem50b, Cd226, Rag2, Pea15a, Phf20l1, Gpatch11, Trim56, Gng11, S1pr1, Dctn5, Nufip2, Ogt, Atf7ip, Art2b, Arhgdib, Ywhab, Pan3, Ywhah,
Rad21, Mm2pr, Cnot1, A130014H13Rik, Nabp1, Tmem258, Mns1, Rock1, Zfp207, Pdcd5, Med13, Snora3, Lat, Myl9, Gimap4, Mir684-1, Pfdn2, Dgkz, Brwd1, Klhl6, Plek, AI503316, D230041D01Rik, Cd8a, Cald1,
Malat1, Pin4, Rap1b, Tpm4, Ciart, Dynlrb1, Trat1, Hnrnpf, Ppp1r12a, Myl6, Micos10, Smad4, Add1, Sumo2, Prkch, Rtf1, Atxn3, Cnot3, Synj2bp, Nvl, Ccdc25, Itga6, Canx, Rnf7, Pole4,
Max, Cxcl13, Prkab1, Smc4, Cdca7, Hsbp1, Nptn, Satb1, Gp5, Hmgb2, Cnot6l, Chordc1, Kif2a, Atrx, Hmgn5, Hnrnpab, Ptpn12, Ppbp, Sap30, Gimap9, Cd3e, Snord82, Cbx5, Insig2, Rnase6,
Dennd4c, Zmym5, Capza1, Zfc3h1, Shoc2, Treml1, Pnrc2, Esyt2, Dpf2, Mki67, Bcl9, Tcf7, Laptm5, Bltp1, Cops9, Nsmce2, Pcmt1, Sae1, Rrs1, Hsp90b1, Arf3, Ctla2a, Tmsb4x, Ms4a6b, Top2b,
Ifi47, Sh3kbp1, Ifi209, Supt20, Gspt1, Luc7l3, 1700001K23Rik, Rs5-8s1, Morc3, Mrpl15, Spcs1
